Organism: Homo sapiens
Source: Enrichr library LINCS L1000 Chem Pert
Set type: genes differentially expressed after treatment with a drug or compound
Resource: https://clue.io/

Up-regulated or higher (50):
- ABCA5 (ATP binding cassette subfamily A member 5)
- ACSBG1 (acyl-CoA synthetase bubblegum family member 1)
- ADAM28 (ADAM metallopeptidase domain 28)
- ADH5 (alcohol dehydrogenase 5 (class III), chi polypeptide)
- AIMP2 (aminoacyl tRNA synthetase complex interacting multifunctional protein 2)
- AMDHD2 (amidohydrolase domain containing 2)
- APBB2 (amyloid beta precursor protein binding family B member 2)
- APOE (apolipoprotein E)
- ARID5B (AT-rich interaction domain 5B)
- ATP11B (ATPase phospholipid transporting 11B (putative))
- ATP2B4 (ATPase plasma membrane Ca2+ transporting 4)
- AZI2 (5-azacytidine induced 2)
- CALM1 (calmodulin 1)
- CASP10 (caspase 10)
- CCDC144A (coiled-coil domain containing 144A)
- CD84 (CD84 molecule)
- CDK5R1 (cyclin dependent kinase 5 regulatory subunit 1)
- CPS1 (carbamoyl-phosphate synthase 1)
- CREBBP (CREB binding lysine acetyltransferase)
- CREBZF (CREB/ATF bZIP transcription factor)
- CTDSP2 (CTD small phosphatase 2)
- CYP2A7 (cytochrome P450 family 2 subfamily A member 7)
- CYTH1 (cytohesin 1)
- DBP (D-box binding PAR bZIP transcription factor)
- DCHS2 (dachsous cadherin-related 2)
- DSG2 (desmoglein 2)
- EHD1 (EH domain containing 1)
- EXO5 (exonuclease 5)
- EZH1 (enhancer of zeste 1 polycomb repressive complex 2 subunit)
- FBXL6 (F-box and leucine rich repeat protein 6)
- GNB1 (G protein subunit beta 1)
- GNB1L (G protein subunit beta 1 like)
- GULP1 (GULP PTB domain containing engulfment adaptor 1)
- HADHB (hydroxyacyl-CoA dehydrogenase trifunctional multienzyme complex subunit beta)
- HEXA (hexosaminidase subunit alpha)
- HLF (HLF transcription factor, PAR bZIP family member)
- HLTF (helicase like transcription factor)
- ITPR1 (inositol 1,4,5-trisphosphate receptor type 1)
- LOXL1 (lysyl oxidase like 1)
- MBOAT7 (membrane bound acylglycerophosphatidylinositol O-acyltransferase MBOAT7)
- ME2 (malic enzyme 2)
- NCK2 (NCK adaptor protein 2)
- NOP14-AS1 (NOP14 antisense RNA 1)
- PKIG (cAMP-dependent protein kinase inhibitor gamma)
- PLS1 (plastin 1)
- PPP1R14B (protein phosphatase 1 regulatory inhibitor subunit 14B)
- PRB1 (proline rich protein BstNI subfamily 1)
- RASGRF1 (Ras protein specific guanine nucleotide releasing factor 1)
- SORBS3 (sorbin and SH3 domain containing 3)
- VAT1 (vesicle amine transport 1)

Down-regulated or lower (35):
AKT1, AP1S1, ARSD, B4GALT7, CAPG, CDKN2D, CHMP3, COL4A6, DCAF6, DPP6, GFPT1, HLA-DRA, ICAM3, LHX1, NPEPL1, NPR2, NRIP3, PKLR, PLEKHH3, PRPF18, PSMG1, RADX, RBM6, REEP4, REEP5,
RPA1, SLF2, SMNDC1, SYNRG, TBC1D1, TGM1, TNIP1, TSLIG2, WNT7A, WSB2

Gene set: CPC004 VCAP 6H-chlormadinone acetate-10.0
